Organism: Rattus norvegicus
Source: Enrichr library DrugMatrix
Set type: genes differentially expressed in rat or human cells and tissues after a compound
Resource: https://ntp.niehs.nih.gov/drugmatrix/

Up-regulated or higher (321):
Abat, Abcb6, Abcc2, Acadl, Acads, Acox1, Acox2, Acsm2, Acy1, Adh1c, Adi1, Adora3, Afg3l2, Agt, Ahcy, Ak3, Akr1a1, Akr1c14, Akr7a3, Akt2, Alad, Alas1, Amacr, Aox1, Apoa1,
Apoc1, Apoe, Asgr1, Tat, Atp5f1a, Atp5f1d, Atp5mf, Atp5pb, Azgp1, Bcap31, Bcas2, Bri3, Bsg, C10h5orf15, C5h1orf210, Cand1, Cavin3, Cbs, Ccs, Cd14, Cebpa, Ces1e, Cldn3, Clec4f, Cltc,
Comtd1, Cope, Cops4, Cops6, Cox5a, Cox7b, Cpn1, Cpq, Cpt1a, Cpt2, Csad, Cth, Ctsc, Cyb5a, Cycs, Cyp2c6, Cyp2e1, Cyp3a18, Cyp3a23-3a1, Cyp3a9, Cyp7a1, Dctpp1, Ddx27, Decr1, Depp1,
Dhtkd1, Dnajc12, Uox, Dohh, Dram2, Dstn, Dynll1, Ebpl, Eci3, Eef2, Ei24, Eif4ebp1, Emc3, Enc1, Enpp2, Enpp3, Ephx1, Ethe1, Exosc4, Exosc5, Fah, Fbp1, Fbxo9, Fkbp1a, Fmo3,
Fth1, Gars1, Gc, Gck, Gclc, Gclm, Gemin6, Ggh, Gjb1, Glod5, Glyatl2, Gsr, Gsta2, Gstm1, Gsta3, Gstt3, Hadh, Hadhb, Hao2, Herpud1, Hibadh, Hikeshi, Hipk1, Hmga2, Hmgcs1, Hnrnpa1,
Hnrnpf, Hnrnpk, Hp, Hpn, Hrg, Hsd17b2, HSD3B, Hsd3b7, Hspa8, Hspb8, Ilk, Inhbe, Inmt, Insig2, Irak1, Isyna1, Kars1, Klf15, Klkb1, Lgals8, LOC120101643, LOC685548, Lrpprc, Mal2, Map3k12,
Masp2, Mbl1, Mfn2, Mgat1, Micos10, Mif, Mmp2, Mogs, Mpc1, Mpst, Mrpl14, Mrpl18, Mrps23, Mrps35, Mrps9, Ndfip1, Ndufa3, Ndufb10, Ndufb5, Ndufb7, Nipsnap3a, Nlgn2, Nme1, Nme2, Nop53,
Npm1, Nqo1, Nr0b2, Nr1h3, Nr1i2, Nr2f6, Nudt4, Orm1, Osbpl9, P4hb, Pabir1, Pacc1, Paics, Park7, Pbld1, Pcbp1, Pck1, Pcyt2, Pdia3, Pdia4, Pecr, Pemt, Pgam1, Pgls, Pgrmc1,
Pkdcc, Plg, Plpp2, Pnpla2, Pold4, Polg, Polr2i, Pon1, Pon2, Ppcs, Ppm1b, Ppp1cc, Prdx1, Prps1, Psma1, Psma4, Psmb2, Psmb3, Psmb7, Psmc1, Psmc4, Psmc5, Psmd2, Psmd3, Psmd4,
Psmd5, Psme1, Rab5if, Rack1, Raly, Ran, Rbbp7, Rdh16, Reep6, RGD1561181, RGD1564906, Rheb, Rnf130, Rpl10, Rpl10a, Rpl12, Rpl23, Rpl32, Rpl39, Rpl6, Rps10, Rps11, Rps19, Rps20, Rps5,
Rpsa, Sars1, Sccpdh, Scp2, Sdcbp, Sdf2l1, Sdf4, Selenbp1, Selenow, Sephs1, Sephs2, Serpina3c, Sigmar1, Slc22a1, Slc22a18, Slc25a20, Slc25a3, Slc27a2, Slc2a2, Slc37a4, Slc38a2, Slc3a2, Slc40a1, Slc6a13, Slco1a1,
Snrnp25, Snrpb, Snrpel1, Snw1, Sod1, Spc24, Spp2, Srsf11, Srsf5, Stbd1, Stmn1, Suclg1, SULT1C1, Sult2a1, Swi5, Tacr1, Tardbp, Tcp1, Tgfbr1, Timm13, Timm23, Tmem205, Tor1aip1, Tpsb2, Tpt1,
Trir, Tsku, Tst, Ttn, Tube1, Ubqln1, Ugdh, Ugp2, UGT1A6, Ugt2b15, Uqcrc2, Vdac2, Vdac3, Vtn, Wdr83os, Xylb, Yars1, Ywhah, Zfp354a, Zfp598

Down-regulated or lower (279):
Fads2, Sert1, Sec22b, Fabp1, Pkig, Slc19a2, Prodh2, Akap4, Ankrd13c, Urah, Irf2bpl, C18h18orf32, Ndufb11, Nupr1, Cyp2a2, Adipor2, Sec11a, Ang, Serpind1, Serping1, Phb2, Nit2, Psmg1, Cyp4f6, Acadm,
Apcs, Cxcl12, Dgat2, Mat2b, C3, Uqcrh, Pgap6, Nrep, Macrod1, Reln, Tmed9, Urod, Serpina3n, Lman1, Acsl3, Alb, Adtrp, Faap24, Rab29, Ldha, Sc5d, Pnp, Acad8, Washc3, Hacl1,
Mgat4b, Slc10a1, Flna, Col4a1, Rnf128, Dcxr, Papss2, Sult1e1, Amfr, Retsat, Ttc13, Yipf5, Sar1b, Itm2c, Rnls, Itih4, Gldc, Cmpk1, C4bpb, Cdh1, Apoa2, Cisd1, Fetub, Erlin1, Txn1,
Rdh11, Cd302, Aldh3a2, Copz1, Cdc50a, Fgb, Glul, Aldh6a1, Cideb, Puf60, Smim14, Ssr2, Slc25a30, Selenop, Banf1, Fabp7, RGD1565157, Lmbrd1, Cyp1a2, Atp5mc2, Cops9, Tmem256, C13h1orf115, Cox14, Sparc,
Baat, Selenof, Manf, Cdo1, Pnrc1, Rab17, Rbp1, Naxe, Cnppd1, Cpb2, Gnmt, Plbd2, Sec23b, Mtarc2, Crem, Pttg1ip, Tmem183a, Acss2, Rps17, Slco2b1, Ssx2ip, Acly, Lage3, Echs1, Aadac,
Emc2, F10, R3hdm2, Ctsh, Grhpr, Osgin1, Cyp2c11, Smpd1, C2, Snx3, Ebp, Atp5mc3, Nr1h4, Acaa2, Rcbtb2, Stt3b, Nfe2l2, Tmem50a, G6pc1, Slc22a7, Tmed10, Ccdc126, Ccl6, C9, Acsl4,
Rarres2, Cyp2c22, Spcs3, Ivns1abp, Bckdhb, Zfand6, Lrp1, Tmem14c, Clp1, C4bpa, Ehhadh, LOC100125365, Rab38, Itih3, Stac3, Gbe1, Ephx2, Cfi, Zfhx4, Cib2, Vegfa, Arf4, Cstb, Pitpnb, Esd,
Tspan12, Ppa1, Serpina10, Ftcd, Cmbl, Msmo1, Asgr2, Rps8, Cd74, Yipf1, Tprg1l, Abcc6, Napa, Dnajc15, Tmed7, Dnase1l3, Mrps5, RGD1565889, Fcna, Pah, Ca3, Mcee, Pfdn1, Tram1, Fbxo7,
Srd5a1, Rnase4, Zfp36l1, Pmvk, Larp4b, Hdip1, Mat1a, Sub1, Slc25a25, Ldhd, Apoa5, Mgst1, Timm10, Atp6v0b, Echdc2, Wfdc2, Pex5, Gucy1b2, Asic3, Ibsp, G0s2, Tm4sf4, Clpx, Pfdn5, Cdh17,
Sumo3, Map2k5, Fasn, Pxmp2, Ndufb8, S100a16, Helz2, Abcb11, C1qa, Eef1b2, Chst10, Cp, Ldhal1, Hspa5, Rnf10, Nit1, Syvn1, Serpina11, Mrps7, Mrfap1, Rmnd5a, Eif4g2, Serpina3m, Tmem176a, Stat2,
Dio1, Ppp1r3c, Mgat3, Nedd8, Serp1, Vmp1, Prodh1, Fads1, Cdc42, Pts, Pklr, Dab2ip, RT1-Da, Stmp1, Egfr, Rnf19a, Rab11a, Uso1, Comt, Prdx4, Tyrobp, Ppif, Rps6, Trap1, Dhrs1,
Rcl1, St3gal6, Use1, Avpr1a

Gene set: Danazol-2000 mg/kg in CMC-Rat-Liver-1d
